Perturbed factor: SMARCA4 (DataSet_02_47)
Species: Homo sapiens
Database: KnockTF
Method: differential expression after knockdown or knockout of a transcription factor or cofactor; direction is not given

Most changed genes, in the source's order (500):
ALOX15, STK32A, ATP6V1G2, NPR3, RAX, LRRC2, LPAR6, BMP7, PHEX, B3GAT1, NRXN3, ESR1, PSORS1C1, SNORA8, NRP2, ABCA9, DCC, SCNN1A, BCL11A, USH2A, TMEM132B, ARPP21, CHRNA3, CHIT1, MYPN,
CAPN8, ALDH7A1, IL1B, PDGFRB, FGF12, PARVG, SGMS2, RYR2, MATN2, OSBPL1A, ATP2C2, LOX, MRO, CHRM1, GPR20, DGKI, POU2F3, TMEM105, EYS, SIGLEC5, MAP2, DPYSL5, CTRC, KRT15, LRRC19,
INSYN1, PKD1L2, GDF1, LRP2, OPRM1, C1orf21, ABCG4, OR6M1, TFEC, UACA, SVOPL, HSD3B1, CBLIF, NAALADL1, PKHD1L1, HSPA2, CLDN2, IL1RAP, FERMT1, DSC3, GPR65, KCND3, RBP3, LINC03040, SYCP3,
GLOD5, HEPACAM, ASB18, ZFP28, ADRB1, FHL1, GSTM5, RGS8, MYOF, FNDC7, LGSN, ENKUR, FZD6, GCNT1, PGC, LMAN1L, MASP1, GPHA2, CX3CL1, EFEMP1, NID1, GRM7, GIMAP1, PSG4, FBN3,
EVPL, SALL4, ANGPTL2, RNF144B, EPS8, RSPH10B, KIF6, NLGN1, MIXL1, RANBP17, TFF3, LOC643733, FAM20C, LRRTM1, KCNJ15, EYA2, POM121L9P, GPR62, ZNF415, LAMC2, GCNT3, PLXDC1, TRAF1, IGSF9B, BCHE,
NLGN4X, PTPRN2, B3GALT2, ZNF793, RAET1K, PTX4, SLC6A12, DUOXA1, C16orf90, SH3RF2, GGT6, DCLK1, SIGLEC15, SAG, SLC9A7, COL20A1, B3GNT7, GRIK2, OLFML2A, CHSY3, CDH1, VSX1, FST, KRT42P, HLA-DRA,
WWC1, YAP1, LHX1, WDR38, CALCRL, CHADL, CUX2, EPSTI1, TMPRSS11D, ABI3BP, DNAI3, AR, SOX11, MUC6, THSD4, ARHGEF15, HLA-DOA, MIR17HG, ARG1, LRMDA, SCGN, CGB1, ACSM2B, DDC, SLC14A1,
GALNT9, ARHGEF33, CCN6, ZNF135, PHF21B, C9orf50, KIAA1671, LOC440700, SPON1, PLA2G2A, PPP1R1A, THRSP, ZNF385D, AUTS2, LMOD2, PSG6, RAB37, PRODH, GLB1L3, VASH2, ZFP2, FCN3, GPM6B, CHN2, DDX25,
PRMT8, GNAT2, SHROOM3, CA10, NDST3, CHRFAM7A, RXFP1, ALPK2, BPESC1, STPG4, INMT, TCEAL7, PM20D1, PRODH2, HCRTR1, DMP1, LOC100130950, TGM5, S1PR4, BMP6, CACNB4, HES2, SHISAL2A, NRCAM, OGN,
ETNK2, PIGR, MEFV, RARRES1, SORL1, CLSTN2, SOX7, SPATA6, HAL, GEM, PATJ, CCDC141, CAPNS2, SPEM2, AKR1B10, IL6R, MEGF11, CALCR, C1QTNF1, PRDM6, OPRK1, POU4F3, LILRB5, KLF12, SGCE,
DSG3, MTTP, TMC2, ADAMTSL3, DCLK2, CNTNAP2, HSF5, HEPHL1, KCNK4, ARSI, TRIML1, ZNF829, PRSS45P, COL25A1, FAM180A, VGLL3, DIO2, EBF2, DBIL5P2, SAMD13, ANKAR, CRIP3, LOC100129138, PCOLCE2, APBB1IP,
WNT6, CMTM7, CTLA4, VCAN, SDK1, EPHA1, KLK15, KCNMB2, FOXD4L5, ARNT2, CLDN14, GBP4, ARHGAP40, CPM, DIP2C, CNTNAP4, NEURL3, PCARE, ABCA4, ACSBG2, SULT1A4, CBY2, IL12RB1, YBX2, CD300A,
C16orf89, RPPH1, VIPR1, SOX30, RASGRF1, APOBEC3H, ZBP1, UNC5D, SYN2, PRRT4, FRG2B, SCARA5, JAG1, SMO, AGBL4, POLR2J2, HRCT1, SLC17A3, FABP6, PCLO, LOC339803, ABCC13, WWTR1, NECAB2, NEDD9,
CCR2, NOG, MS4A4A, EPHA8, RBFOX1, SIPA1L2, INSYN2B, CYP17A1, RBMS1, ZNF365, RGL4, SELENOV, ANGPTL7, FBLIM1, ARSD, SUGT1P3, CES1, CYP46A1, DLX3, PTPN3, SEPTIN3, PCDH11X, IMPG1, PLSCR4, DPP6,
ABHD12B, ENAM, SYT6, PHLDB2, NTRK2, ZP1, HMGA2, PLA2R1, OXER1, CLEC1B, GSDMA, VWA3B, ALK, FOXL1, TDRD6, GALNT17, PAX5, TMEM26, PSG5, CCL5, CGN, CABP1, LOC100131496, GPR19, ANK2,
MARVELD2, RAD21L1, ARHGEF10L, CNTN6, TTLL10, PIWIL3, ADAM32, SCARNA13, ZNF682, GADD45B, H4C2, TAC1, ATP1A2, RAP1GAP2, NECTIN4, LPP, TBX21, RGS1, CHI3L2, DTX3, DPEP1, MAP1S, RPH3A, IRX4, HNF1A,
PCDH10, PSD2, SNX20, KRT222, ACTA1, CPZ, OR2A4, GUCA1A, PTPRM, VSTM2L, PTPN13, ATXN1, TEKT2, CALCA, VWF, RBP1, F3, VRTN, N4BP2L1, ZMYND15, ZNF750, HUNK, RORC, ENPP6, KRT9,
PCSK1, GPX2, ZSCAN4, GPC6, CCIN, PLA2G4E, MBP, RD3, FAM106A, TNFSF12, TSPO2, ARMH3, ATAD3C, DDO, CPB1, OR2Z1, TP63, RNF183, FRMD3, FGF8, MRGPRG, ZSCAN16, PGM1, CPN1, OIT3,
GALNT14, FCGR3B, KRT13, ZNF556, XKRX, GPIHBP1, OSCP1, FUT5, ZNF618, MTRNR2L8, NHSL1, MDH1B, HTR3A, CHST6, VIT, MYADML, LOC641367, SELPLG, CSF2RB, BEX3, CLEC7A, SOBP, SOAT2, TMEM278, TFF1,
HYDIN, TAFA2, TLE2, CD244, ZSCAN10, ALLC, MYCNOS, ALB, NXPH1, PNPLA1, RNF222, SPOCK1, TMEM119, RND3, FHIT, CSH2, PDE1A, LTA, RTKN2, SYNGR4, GRAMD1B, DNAH5, KCNQ1, MSH4, TBX5
